# GRK7

Organism: Homo sapiens
Source: Harmonizome dataset LINCS L1000 CMAP CRISPR Knockout Consensus Signatures
Set type: gene perturbation
Association: gene-gene associations by differential expression of gene A following perturbation of gene B
Measurement: gene expression by L1000 assay

G protein-coupled receptor kinase 7. This gene encodes a member of the guanine nucleotide-binding protein (G protein)-coupled receptor kinase subfamily of the Ser/Thr protein kinase family. It is specifically expressed in the retina and the encoded protein has been shown to phosphorylate cone opsins and initiate their deactivation. [provided by RefSeq, Jul 2008] (NCBI Entrez Gene Database, 131890)

Increased expression (249):
LTF, EPCAM, SCGB2A1, AKR1C2, PCNA, EMX2, C3, PERP, MAL, ETHE1, CD59, CD58, COG7, HSPA1A, BAMBI, MSMB, MUC16, PUF60, TCTA, ADA, RCAN1, TMEM230, TUBB2A, PPP1R15A, PCOLCE2,
PCK1, CSTA, S100A9, GPX1, SLC15A2, XPO7, RGS10, TSPAN1, KRT7, DSP, GABRP, KRT5, RGCC, CLCA4, SLPI, COCH, EHF, HACD1, LYRM4, DERA, MEN1, PITPNC1, S100A8, AHNAK2, BCL2A1,
LGMN, MLF1, DCUN1D4, AKR1C1, TFPI2, AKR1B1, CAMK2N1, GYPC, DIPK1A, CCL20, EIF2S3, CCNB1IP1, PADI2, ITM2C, NPY, INHBA, DRC9, KRT6A, SLC47A1, SCGB1A1, COPS7A, BBLN, INSM1, BAG2, DNTT,
NEU1, USP18, CXCL1, CXADR, SCNN1A, UCHL1, KRT17, FOSL2, GRB7, CASP2, CXCL5, ZIC1, ISG20, SERPINB6, ADH1B, TNFAIP3, GPI, CSRP2, IGLL1, MME, MAGEA3, HMGA1, GMDS, STEAP1, DNAJB1,
PRAME, GOLT1B, TARBP1, GALNT14, NR4A3, CLDN8, FXYD3, KRT15, ABCG1, ETFB, ZKSCAN1, ZNF331, TOX3, SIK1, LUM, TACSTD2, SLC44A4, IRF6, IL1B, GDI2, LCK, PEG10, ZNF277, ID3, FOLR1,
BUD31, ACP1, KRT19, ASS1, CD52, H2AC6, CHGB, FIS1, TRAF3IP2, ASRGL1, TBC1D8, SDHAF3, S100A7, AKIRIN1, HSPB1, ADAMTS1, GPX3, FPGS, CFAP20, KLF6, EYA2, GNAS, LXN, MVP, SHC1,
RALA, KRT18, RNF167, H2AC25, CEMIP, YPEL5, INA, CXCL13, SLC22A4, NEBL, MXRA7, LCN2, FMO2, IL6R, CHI3L2, INAVA, MMP10, NQO1, CAPNS1, MRPS16, ALDH3B1, PTGES, PRNP, AHCY, CFB,
ARPC1B, HSP90B2P, NELFE, SUGCT, LAMP3, COL4A5, MRPS33, HLA-B, MREG, IL1A, TRIP6, ABCG2, CDH1, CX3CL1, PODXL, HSPA8, PSMB7, IVNS1ABP, AP1S1, AGPS, UQCRFS1, TMEM14B, BBOX1, DEPP1, ACTA2,
TNFSF10, NR0B1, DPH5, RRAS, HES1, CLDN7, ACP5, CPM, POP5, ELF5, ATP2B4, CYP24A1, CYC1, ABHD17B, WSB2, PIP5K1B, TIMP4, LETMD1, GAPDH, SLC23A2, UPK1B, RNASET2, JUNB, PSAP, SNRPB,
NXT2, PLAUR, PAPPA, MAVS, CD9, PLIN3, NCK1, PLPP2, UBASH3A, DNM1L, PSMD3, EAF2, ACOT13, PAMR1, H1-2, PREPL, SAT1, FGF13, CHAC1, RIN2, SSX1, POLR2F, MUC5B, PLCB1

Decreased expression (249):
SPINK1, DNAJA3, DHRS2, FBP1, SLC38A1, NOTCH2, C2CD5, NTRK2, GOLM1, CPE, F13A1, KIF20A, CDH11, GATM, NPTX2, HOXC6, TRIB3, GSTM3, DPYSL3, SUB1, TMED5, ZEB1, ZMIZ1, ADIRF, TPSAB1,
MMP2, KIF18B, ALOX5, QKI, CAMKK2, NOTCH2NLA, HYOU1, LYZ, GATA6, YTHDF1, SFRP4, MYBL1, NEDD4, BICC1, CCP110, C7, DCPH1, GLS, HEATR1, RNASE1, RTN3, ADO, PDGFC, DUOX2, PTP4A2,
HS2ST1, PLSCR4, TCN1, GTSE1, DOCK9, GUSB, VWF, TLE4, CYP2B6, SUPV3L1, PDE10A, CDC7, COL5A2, PPT1, PPP3CA, TM4SF4, EIF4G1, WWC3, ENOPH1, DPYD, ZBTB20, ADCY9, FUT8, NPC1, DACT1,
HNRNPD, CSF2RB, LRP8, ABAT, ZNF217, PTGIS, TSPAN5, UGT2B15, ARNT2, HELLS, ANK2, ARL6IP1, PDGFRA, COL14A1, NCOA2, ATMIN, MSANTD2, CSRP1, MGP, SLC7A8, SLC27A3, NIT1, AKAP8, CD93, ANXA10,
EEF1A2, SEL1L, TFF1, SCUBE2, MBNL1, PDPK1, AMIGO2, TFF3, MGRN1, SLCO4A1, SERPINE2, WT1, HK2, ATP2A3, FAM120A, UBE2C, CDA, LAMP5, NBPF10, PER3, GTPBP8, TFF2, PKIA, CDKN2C, PDLIM5,
NUP107, ZBTB18, SERPINA1, ENPP1, HEPH, TACC3, HMGCS2, GABRE, NUP50, CD320, IGFBP4, CENPE, CD302, CHI3L1, NEMP1, STC2, ZFPM2, IPO9, NRGN, DNMT1, DDR2, ENC1, RUFY3, MDFIC, PHACTR2,
BST2, PLCXD1, PAFAH1B1, CD40, NDNF, ANXA3, RAPGEF5, EPHB2, VPS28, TRIO, CYP2C9, DHX15, ISLR, DCK, TENT4A, CLINT1, BGN, NMU, MTCL1, MAFB, BCAT2, ITPR1, HGSNAT, SLC7A1, CEP55,
KCTD12, NUSAP1, RTF1, DCHS1, CD163, HNRNPA3, CCNF, RNF128, TMEM106C, RPS6KA5, RNF6, RFX5, LMNB1, NFE2L3, FRZB, MTMR11, CTNNAL1, ABCC1, FZD6, TBL1X, ZNF532, PMM2, POLR3K, FKBP4, ELN,
GNG12, SAXO6, ZMPSTE24, ANO1, SLC20A1, CDCA4, VPS13C, CCDC47, CHPT1, CTPS1, SULT1C2, INSR, CRISP3, PHTF2, USP1, SIRT3, DSG3, PLXNC1, OIP5, NFATC1, PAN2, DGKD, TYMP, KIF11, CBX1,
CBX5, TIMP1, MICU2, FBXO21, AHR, BLTP1, XYLT1, RXRA, ASPM, CADM1, DNAJB14, CPB1, MED13, BRCA1, PFAS, SRRM2, SLC36A1, TMEM165, HAUS3, GGT1, C1R, SYNC, SNX1, CEACAM5

Link: https://ncbi.nlm.nih.gov/gene/131890
